Organism: Homo sapiens
Source: Harmonizome dataset Carcinogenome Chemical Perturbation Carcinogenicity Signatures
Set type: small molecule perturbation
Association: gene-small molecule perturbation associations by differential expression of gene following small molecule perturbation
Measurement: gene expression by L1000 assay

Increased expression (32):
- LCN2 (lipocalin 2)
- TIAM1 (TIAM Rac1 associated GEF 1)
- PHKG2 (phosphorylase kinase catalytic subunit gamma 2)
- STIMATE (STIM activating enhancer)
- ADRB2 (adrenoceptor beta 2)
- EVL (Enah/Vasp-like)
- P4HTM (prolyl 4-hydroxylase, transmembrane)
- ABCC5 (ATP binding cassette subfamily C member 5)
- E2F2 (E2F transcription factor 2)
- UBQLN2 (ubiquilin 2)
- CIAO3 (cytosolic iron-sulfur assembly component 3)
- SNAP25 (synaptosome associated protein 25)
- MELK (maternal embryonic leucine zipper kinase)
- CCL2 (C-C motif chemokine ligand 2)
- CBR3 (carbonyl reductase 3)
- AMDHD2 (amidohydrolase domain containing 2)
- NOL3 (nucleolar protein 3)
- TAC4 (tachykinin precursor 4)
- GPATCH8 (G-patch domain containing 8)
- RXYLT1 (ribitol xylosyltransferase 1)
- IKBKE (inhibitor of nuclear factor kappa B kinase subunit epsilon)
- NUDT9 (nudix hydrolase 9)
- PLSCR1 (phospholipid scramblase 1)
- KDM5A (lysine demethylase 5A)
- TIMM22 (translocase of inner mitochondrial membrane 22)
- CRNN (cornulin)
- SPRR3 (small proline rich protein 3)
- DCP2 (decapping mRNA 2)
- HAMP (hepcidin antimicrobial peptide)
- FGG (fibrinogen gamma chain)
- TIRAP (TIR domain containing adaptor protein)
- TMPRSS11D (transmembrane serine protease 11D)

Decreased expression (67):
IARS2, TLR4, OXA1L, DNM1L, PCNA, DNTTIP2, TRIB3, CCNB1, CDC20, MAPK13, ST6GALNAC2, FGFR4, PRPF4, CASP7, DERA, GIPC2, EGF, FABP2, HMGCS1, SLC7A5, EFHD1, FAT4, DNAJB6, NVL, CPAMD8,
SUGCT, MYOG, CLCA1, PTGER2, PDGFD, SCN4A, CHST5, DAAM2, SOCS4, KLK1, MUC2, DOCK5, CEP112, NID1, CYP26B1, ADGRD2, TAF9, HHLA2, MYO1D, TAF13, EMCN, RAB11FIP5, PTPRB, SPRYD7, PLVAP,
TRAPPC6A, TMC7, ITGA9, CDC42EP1, LRAT, GPR162, LYVE1, DNAJB4, DNAJC28, MYBPC2, LMAN1, HPCAL4, PTPRK, HNF4G, RNF186, IQCC, HTR2A

Set: CRCGN009_HEPG2_24H:L21
chlorphenamine 10.0 um perturbation at 24 h in HEPG2 (Carcinogenome)
